CRCGN014_HEPG2_3H:H12
Homo sapiens, Harmonizome dataset Carcinogenome Chemical Perturbation Carcinogenicity Signatures

nifedipine 40.0 um perturbation at 3 h in HEPG2 (Carcinogenome)

Set type: small molecule perturbation
Association: gene-small molecule perturbation associations by differential expression of gene following small molecule perturbation
Measurement: gene expression by L1000 assay

Increased expression (28):
UBQLN2, DDIT4, CBR3, INPP4B, NUDT9, TIMM22, CXCL2, CSK, HDGFL3, TREM1, PCK2, HERC6, ADGRE5, SFTPB, CYCS, DIPK1A, FCHO1, LPAR2, SKIC8, KIF20A, TIAM1, COPS7A, ICAM1, VPS28, NSDHL,
PIGP, F8A2, GPATCH8

Decreased expression (17):
- CNDP2 (carnosine dipeptidase 2)
- CDC25B (cell division cycle 25B)
- DNM1L (dynamin 1L)
- FGFR4 (fibroblast growth factor receptor 4)
- GRWD1 (glutamate rich WD repeat containing 1)
- ISOC1 (isochorismatase domain containing 1)
- TSPAN4 (tetraspanin 4)
- ABL1 (ABL proto-oncogene 1, non-receptor tyrosine kinase)
- PCNA (proliferating cell nuclear antigen)
- COG2 (component of oligomeric golgi complex 2)
- ATP6V1D (ATPase H+ transporting V1 subunit D)
- CCNB2 (cyclin B2)
- MAP4K4 (mitogen-activated protein kinase kinase kinase kinase 4)
- ITIH1 (inter-alpha-trypsin inhibitor heavy chain 1)
- VSTM4 (V-set and transmembrane domain containing 4)
- AZGP1 (alpha-2-glycoprotein 1, zinc-binding)
- MTA1 (metastasis associated 1)
